# SPATA20

Organism: Homo sapiens
Source: CM4AI KOLF21J CRISPRi Gene Perturbation Atlas, Harmonizome

Up-regulated genes (198):
AANAT, ABRA, ADIRF, ANGPTL3, ANKRD20A1, ANKRD22, APOC4, ARL13A, ASCL2, BATF, BLOC1S4, BMP5, BTG4, C11orf91, C17orf107, C5AR2, C7, CARD9, CCDC116, CCDC136, CCDC198, CCDC27, CCL3L3, CCNH, CD300LG,
CD6, CD79A, CEACAM18, CELA1, CETP, CFAP126, CFAP47, CHORDC1, CIBAR2, CLCA1, CLDN16, CLEC6A, CLTB, CPA5, CPSF4L, CRX, CYP2D6, CYP4F12, DCTPP1, DDX53, DEFB136, DIPK1C, DLK1, DNAJC5B, DPP10,
DRC11L, DSG1, DSG3, EGR3, EIF5AL1, EPB42, ERLN, ESPNL, EVPL, EXD3, FAM90A26, FAT4, FATE1, FCN1, FHL3, FREY1, GABRB1, GAS2L2, GATA3, GATA6, GML, GNG5B, GPAT2, GPR149, GRAP,
HBA1, HES2, HGD, HHIPL1, HSPA6, IFNL4, IGFALS, IL5, IL5RA, IL9, IRX3, ISM2, KCNJ1, KCNJ5, KLHL24, KLK15, KNG1, LOC122319696, LOC124905976, LRTM2, LTF, LTK, MAGEA3, MAGEA9B, MAGED4,
MEPE, MMP10, MMP12, MR1, MRLN, MYH6, NAA11, NANOGNB, NBPF12, NEXN, NFS1, NKPD1, NT5DC4, NTMT1, NUDT15, NUTM2F, OLIG2, OPRK1, OR1B1, OR2A1, OR2A7, OR2AG1, OR56B1, OR5H2, OR7C1,
OTP, PADI3, PATL2, PGBD1, PI16, PLET1, PLSCR5, POLG2, POLR1E, PPRC1, PRB4, PRDM7, PRKACG, PROK1, PROP1, PRRT4, PRSS33, PRSS54, R3HDML, RBM5, RGS13, RIIAD1, RLBP1, RNF17, RP2,
RPGRIP1L, RTL9, S100A1, SAA2, SALL4, SAMD12, SAMD7, SERPINA11, SFTPB, SLC16A13, SLC18A3, SLC30A10, SLC7A13, SMIM22, SP5, SRGN, STMND1, SUN3, SUPT16H, TACSTD2, TAS1R1, TAS2R10, TAS2R3, TBX5, TCAP,
TCF19, TCF21, TCIM, TIMP4, TMEM144, TNFSF15, TNNI1, TXK, TXLNB, VCF2, VGLL2, VIT, VSX2, VTN, WDR88, WFDC8, ZAP70, ZAR1, ZNF48, ZNF541, ZNF557, ZNF703, ZWILCH
